Organism: Homo sapiens
Source: CM4AI KOLF21J CRISPRi Gene Perturbation Atlas, Harmonizome

Up-regulated genes (261):
TMEM31, PTGS2, OR13A1, MDGA2, C5orf15, VPS9D1, FRG2C, PRKCB, DDX56, LOC124906892, ADAM18, MGAT4D, CAPN7, KIAA1210, UBQLNL, RGS11, CYP2A13, C1QTNF8, IDH3G, PLA2G10, SMIM17, EPCIP, BORCS7, CARNS1, DCPH1,
LILRA6, YJU2B, CCDC186, TMEM65, OR52H1, TMEM41A, TAS2R43, ITIH3, GOLGA6L4, GNGT1, PCSK9, SLC25A40, DLK1, SPSB1, OR2A25, AP3B1, RAPH1, POTEE, TLE5, HIRIP3, LOC124903372, PTGER1, PF4V1, TOR1A, CLEC2A,
MSRA, GREM1, SCN10A, LIPK, CD79A, NXPH4, HBA2, LY6G6C, C1QL4, CFAP97D2, EFNA5, GGT6, GNAT1, CTXND2, KCNJ15, LGSN, PRSS35, TSPO2, C1orf162, TUBA3D, CHRM4, PPIP5K2, NACA2, CCR7, NANOS2,
TH, CYP3A43, ITGA10, PCDHA2, PCDHB7, LMBRD1, CLEC5A, PLD4, SMCR8, LOC124902436, PHACTR3, HRG, PCARE, SIRT2, NGB, CFAP65, CIMIP2C, P2RX2, DRD1, KRT77, TSPYL6, HOPX, DUSP29, OIT3, CBLIF,
MTTP, UCN2, SPINK8, TRIM29, CFHR3, POU4F1, SPAAR, CXCL13, SLC6A18, CNMD, KCNC2, CPSF4L, AVPR1B, SLC35B3, GRAP, CCL27, BNIP5, NANOG, AMIGO3, PDE6A, MPP3, DMTN, SCGN, FOLR1, TRIM9,
RPL8, CARD9, PGR, TMEM132E, COPA, RBFOX2, BTBD6, C11orf68, MAGIX, HPCAL4, ATOH1, PPP2R1B, HHIPL2, CR2, LRRC52, ZIC2, GOLGA6A, TBX15, GCNT3, SLC38A7, TRPM8, TEX101, SLC17A9, CSNK2A2IP, FITM1,
PODXL2, CIMIP7, CLRN2, ZNF689, CHI3L2, PDE6C, LRRC63, CARD6, SMIM28, HPR, POTEI, ACY3, CD27, SLC32A1, FGF6, CNR2, DAO, ANKRD2, ATG10, OCRL, GPR150, GOLGA6C, P2RY6, JAML, OR7C1,
ALOX12B, OR10AG1, PRSS55, RGPD2, SLC71A2, DARS1, CD3E, LRRC56, ZIC4, TMEM14A, MYL10, SPEGNB, ANXA10, NKX2-2, ZSCAN25, TRIM71, TMEM273, MPP1, PCDHGA3, APOL4, DRC11L, SCO2, TLX3, HTR4, SOWAHA,
PHF12, BMP3, SLC13A2, TAT, ERVMER34-1, GBA3, MMP20, TM4SF5, GUCY2D, EFCAB3, ZPLD1, MT1X, THEMIS, RPS8, HS3ST6, DERPC, TPRX1, PLAA, CGB2, CALHM5, CALHM3, DDN, EDAR, GPRC6A, ATP4B,
PTTG2, ODF1, XPO6, DMP1, LRRC71, XKR3, ZNF711, OTX1, ABCB11, ZAR1, NPR3, CLEC20A, MAGEA3, GATA3, MAP3K7CL, TMEM52B, MOSPD3, CIDEC, KLF1, CBLN2, KRT20, MINDY4B, GLG1, ADIG, ANXA8,
DLX4, ZP1, TOP2B, FCGR2A, PGAM4, ZNF701, DYDC1, HIGD2B, NMUR1, UROD, JCHAIN

Silenced gene: NOMO1
